Gene set: GSE165122 2 V 3 METFORMIN MOUSE
Species: Mus musculus
Database: Enrichr library RummaGEO DrugPerturbations 2025
Study: GSE165122
Set type: genes differentially expressed after treatment with a drug or compound
Resource: https://rummageo.com/

Up-regulated or higher (1438):
4833439L19Rik, Aak1, Abca12, Abcc1, Abcc2, Abcc5, Abcc8, Abcd4, Abhd12, Abhd17c, Abhd4, Abhd5, Ablim1, Abtb2, Acadl, Acot9, Acsf2, Acsl1, Acss2, Acta1, Actg1, Actr2, Actr3, Adam10, Adam15,
Adam8, Adcy1, Adcy9, Adgrl2, Adipor1, Adm, Adora2a, Adora2b, Adprh, Adss1, Adss2, Afdn, Aff4, Afg2b, Afg3l2, Afp, Aga, Agfg1, Agfg2, Ago2, Agpat4, Agr2, Ahcyl1, Ahnak2, Akap12,
Akirin1, Akirin2, Alas1, Alcam, Aldh1a3, Aldh1l1, Aldh1l2, Aldh2, Aldoa, Angptl4, Ank3, Ankrd22, Ankrd44, Ankrd50, Ankrd9, Ano10, Antxr2, Anxa1, Anxa10, Anxa11, Anxa2, Anxa3, Anxa4, Anxa5, Anxa6,
Anxa7, Ap3s1, Apcdd1, Aplp1, Aqp7, Aqp9, Arap2, Areg, Arf6, Arfgef1, Arfgef2, Por, Arhgap18, Arhgap26, Arhgap27, Arhgap29, Arhgap40, Arhgap42, Arhgef18, Arhgef28, Arhgef40, Arhgef5, Ark2n, Arl5b, Arl8a,
Arln, Arnt, Arnt2, Arpc1a, Arpc1b, Arpc2, Arpc3, Artn, Arv1, Asb8, Ascc3, Asns, Asprv1, Ass1, Asxl2, Atat1, Atosb, Atp10b, Atp5f1b, Atp6v0b, Atp6v0c, Atp6v0d1, Atp6v1a, Atp6v1b2, Atp6v1d,
Atp6v1e1, Atp6v1g1, Atp8a1, Atp8b1, Atrnl1, Atxn1, Atxn10, Atxn2, Atxn2l, Aurkaip1, Avpi1, B2m, B3gnt7, B4galt1, B4galt3, Bahd1, Baiap2, Baiap2l1, Baz2a, Bcar1, Bcas1, Bcl2l1, Bcr, Bhlhe40, Bicdl2,
Bin1, Bin2, Blcap, Blnk, Blvrb, Bmp4, Bmp8b, Bnip3, Bnip3l, Brd3os, Brip1, Brox, Btbd1, Btbd2, Btc, Btg1, Btg3, C1galt1, C1qtnf12, C2cd2, Ca13, Cab39l, Cadm4, Camk1, Camk2d,
Camk2n1, Camsap2, Capg, Capn2, Capn5, Capzb, Card19, Cars1, Casp3, Casp8, Cast, Castor1, Casz1, Cbr1, Cbr3, Ccdc141, Ccdc50, Ccdc6, Ccdc68, Ccdc71l, Ccn1, Ccng2, Ccni, Ccnl2, Ccnt1,
Ccnt2, Ccser1, Cd55, Cd68, Cd81, Cdc42, Cdc50a, Cdh22, Cdhr2, Cdk17, Cdk6, Cdkn1a, Cdkn1c, Cdkn2b, Cebpg, Cep83, Cept1, Cers3, Cfl2, Chac1, Chmp1b, Chmp2b, Chmp4c, Chmp5, Chn2,
Chp1, Chrm3, Ciao2b, Cidea, Cidec, CIST1, Clba1, Clcf1, Cldn1, Cldn23, Cldn4, Clic1, Clic4, Clk3, Clmn, Cln3, Cltc, Cmas, Cmip, Cnga3, Cnksr3, Cnn2, Cnst, Coasy, Col18a1,
Coq3, Coq8b, Coro1b, Coro2a, Coro7, Cotl1, Cox18, Cpe, Cpeb4, Cpt2, Cracd, Crb3, Creb3l1, Creb3l3, Creb5, Crybg2, Cs, Csde1, Csnk1a1, Csnk1g1, Csnk2a1, Csrnp1, Cstb, Ctbp2, Cth,
Ctnna1, Ctnnd1, Ctsb, Ctse, Ctsh, Ctsl, Cttnbp2nl, Cul2, Cxcl16, Cxxc5, Cyb561, Cybrd1, Cyp27a1, Cyp2e1, Cyria, Cysrt1, Cystm1, Cyth2, D5Ertd579e, Daam1, Dbndd2, Dcaf12, Dcaf15, Dcaf6, Dclk1,
Dctn6, Dcun1d3, Ddah2, Ddit4, Ddr1, Ddx50, Dennd11, Dennd4c, Depp1, Dgat2, Dgka, Dgkh, Dhps, Dhrs9, Dhx58, Diaph2, Dip2a, Dis3l2, Dlat, Dlg1, Dlg3, Dnaaf5, Dnase1l1, Dnm1l, Dock5,
Dok7, Dop1b, Gpt, Dppa3, Dpysl3, Dscaml1, Dsg2, Dsg3, Dst, Dstn, Duox2, Duoxa2, Dusp10, Dusp11, Dusp14, Dusp4, Dusp5, Dusp8, Dync1i2, Dync1li2, Dynlt3, E2f5, E4f1, Eaf1, Ech1,
Echs1, Eci2, Edem1, Edn3, Eef2, Eef2k, Eeig1, Eeig2, Eepd1, Efemp2, Efhc1, Efhd2, Efna3, Egfr, Egln3, Eif2ak2, Eif2s2, Eif4b, Elapor1, Elapor2, Elf4, Ell3, Elmo3, Eml2, Emp1,
Emp2, Endod1, Enpp1, Enpp5, Entpd2, Entpd3, Epas1, Epb41l1, Nbl1, Epb41l4b, Epgn, Epha2, Epha4, Epn3, Eps15, Eps8, Erc2, Ereg, Erich1, Ermp1, Ero1a, Errfi1, Esd, Esr1, Esrp2, Esyt2,
Ethe1, Etnk2, Etv3l, Extl1, Ezr, Fabp5, Fads3, Fam107b, Fam114a1, Fam131a, Fam131c, Fam162a, Fam171a1, Fam177a, Fam241a, Fam241b, Fam43a, Fars2, Fastk, Fat1, Fbxl12, Fbxl20, Fbxl8, Fbxw9, Fcho1,
Fdps, Fer1l6, Fgd6, Fgf11, Fgf15, Fgf21, Fgfbp1, Fgfrl1, Fhdc1, Fhip1a, Fhip1b, Fhl2, Flii, Flnb, Flot1, Flrt3, Fmnl2, Fosl1, Fosl2, Foxa2, Foxo1, Frk, Fryl, Fst, FTL,
Fuca2, Fut8, Fxr2, Fyn, Fzd4, Fzr1, G0s2, G6pdx, Gab1, Gab2, Gabbr1, Gabpb1, Gadd45a, Galns, Galnt3, Gas2l3, Gatad1, Gba1, Gch1, Gclc, Gcnt1, Gcnt2, Gdf15, Gdi1, Ggh,
Ggt6, Ghitm, Gipc1, Gipc2, Gjb1, Gjb2, Gmcl1, Gml, Gmnn, Gna13, Gnai2, Gnas, Gnb1, Gnb5, Got1, Gpat3, Gpbp1, Gpd2, Gpn2, Gpr132, Gpr137b, Gpr160, Gpr20, Gpr3, Gprc5a,
Gpt2, Gramd4, Grhl3, Grk2, Grn, Grpel2, Grtp1, Gsap, Gsdmd, Gsg1, Gsk3b, Gsn, Gstk1, Gstt1, Gtf2e2, Gtf2ird1, Gtpbp2, Habp2, Hapln4, Haus7, Hax1, Hbegf, Hbs1l, Hcfc2, Hck,
Hebp1, Hes7, Hey1, Hibadh, Hid1, Hif1a, Higd2a, Hk1, Hk2, Hkdc1, Hmgxb3, Hmox1, Hopx, Hs1bp3, Hs3st1, Hsd3b7, Hsh2d, Hspa12a, Hspa9, Hspg2, Htra3, Iah1, Iapp, Dap, Icosl, Idh2,
Ier3, Ifnar2, Ifngr1, Ifnlr1, Ifrd1, Ift25, Ift43, Igdcc4, Igf2bp2, Igsf23, Ihh, Il17rc, Il17re, Il1rn, Ildr1, Ilrun, Immp2l, Ing2, Inka1, Inppl1, Insig2, Insl6, Insyn1, Ints11, Ireb2,
Irf2bpl, Irf6, Irf7, Irs1, Isca2, Isg20, Itga6, Itga7, Itgb1, Itgb6, Itpk1, Itpr2, Itpr3, Itprid2, Jak2, Jdp2, Junb, Jup, Kazn, Kcmf1, Kcnh2, Kcnq4, Kctd13, Kctd3, Kctd6,
Kdm5b, Kdm7a, Khdc4, KIAA0930, Kif13b, Kif1b, Kif21b, Kif3a, Kitl, Klc2, Klf3, Klf6, Klf7, Klf9, Klhl22, Klhl26, Klhl5, Kmt2c, Kmt5a, Kpna1, Kpna6, Krt18, Krt20, Krt23, Krt7,
Krt8, Ksr1, Lactb2, Lama3, Lamb3, Lamc1, Lamc2, Lamp1, Large1, Lcorl, Ldhd, Ldlr, Ldlrap1, Leng1, Leprotl1, Lgals3, Lgals8, Lgals9, Lgalsl, Lgmn, Lhfpl2, Lhfpl7, Liat1, Lims2, Lipc,
Lipt1, Litaf, Llgl2, Lmtk2, Lmtk3, Lonp1, Lonrf1, Lonrf3, Lpar1, Lpgat1, Lpin2, Lpp, Lrba, Lrp1, Lrp5, Lrrc1, Lrrc39, Lrrc42, Lrrc75a, Lrrc8e, Lrrfip1, Lrrfip2, Lta, Ly6d, Ly6e,
Lynx1, Lyrm1, Lzts2, Mab21l4, Maea, Maff, Mal2, Mall, Man2b2, Manba, Map3k2, Gck, Mapk13, Mapk3, Mapk6, Mapk8, Mapk8ip3, Mapk9, Mapkapk2, Mapre3, Marchf9, Mark4, Mast4, Mb, Mbnl2,
Lpcat4, Mboat2, Mccc1, Mctp2, Mcts2, Mcu, Mdfi, Mdm2, Med13, Med15, Mef2d, Metrnl, Mettl22, Mettl9, Mex3c, Mfsd2a, Mgat4b, Mgat5, Mib2, Micall2, Micu1, Mid1ip1, Mideas, Mier2, Mink1, Mipol1,
Mkrn2, Mlkl, Mllt3, Mlxipl, Mmp15, Mmp28, Mok, Morc4, Moxd1, Mpi, Mpst, Mpv17l, Mpzl2, Mpzl3, Mroh1, Mrpl24, Mrpl53, Mrps10, Ms4a8a, Msi2, Msmo1, Mta3, Mtcl1, Mtcl2, Mtfr1l,
Mthfd2, Mtmr11, Mtmr6, Mtor, Mtpn, Mtss1, Mtus1, Muc13, Muc17, Muc4, Mucl3, Mvp, Mxd1, Myadm, Myo1b, Myo1c, Myo5c, Myzap, Naa25, Naga, Nars1, Ncmap, Ndfip2, Ndrg1, Ndrg2,
Ndufaf6, Ndufc2, Necap2, Nectin2, Nectin4, Neil1, Nek6, Nelfb, Nes, Neurl1a, Nfe2l1, Nfe2l3, Nfkbia, Ngef, Nhsl3, Niban1, Niban2, Nit1, Nmt2, Nol3, Notch1, Notch3, Notum, Npc1, Npc2,
Npepps, Nqo1, Nr1d1, Nr1h4, Nr3c2, Nr4a1, Nr6a1, Nrarp, Nsmf, Nt5c1a, Nucb1, Nudt16, Nudt18, Nudt2, Nudt4, Nudt7, Nup188, Nyap1, Oaf, Odf2l, Oga, Ogdh, Ogdhl, Oma1, Onecut2,
Ophn1, Optn, Orc3, Osbpl5, Osbpl6, Osbpl8, Osbpl9, P2rx2, P4ha1, Pacsin3, Padi2, Pafah1b1, Pak2, Pak4, Pakap, Pals1, Paox, Paqr5, Paqr8, Pard6b, Parm1, Pcbp4, Pcgf3, Pck2, Pcmtd1,
Pcp4, Pdcd2l, Pdcl3, Pde6d, Pdgfc, Pdlim1, Pdlim2, Pdlim5, Pdlim7, Pea15a, Peds1, Per1, Perp, Pex11b, Pfkm, Pfkp, Pgap1, Pgk1, Pgm1, Pgpep1, Phactr2, Phf10, Phgdh, Phlda1, Phlda2,
Phldb2, Phospho1, Pias4, Picalm, Pigc, Pim1, Pim3, Pinlyp, Pip5k1a, Pir, Pitpna, Pitpnm1, Pkd1l3, Pkn2, Pkp1, Plat, Plaur, Plcd1, Plce1, Pld3, Plekha2, Plekha8, Plekhb2, Plekhf2, Plekhg2,
Plekhg3, Plekhg6, Plekhh3, Plekhn1, Plet1, Plgrkt, Plin2, Plk2, Plk3, Plpp3, Plppr2, Pls1, Pls3, Plscr3, Plxna1, Plxna2, Plxnd1, Pmaip1, Pmpcb, Pnpla8, Pnrc1, Poc1b, Podxl, Pold4, Polr1c,
Porcn, Pou2f1, Pou6f1, Pparg, Ppfibp2, Ppp1cb, Ppp1r13l, Ppp1r18, Ppp1r2, Ppp1r3b, Ppp2r2a, Ppp2r5b, Ppp2r5c, Ppp3ca, Praf2, Prag1, Prdm1, Prdm10, Prelid2, Prepl, Prex1, Prickle3, Prkaa2, Prkar2b, Prkca,
Prkci, Prkd2, Prkra, Prmt2, Prmt7, Prnp, Prom2, Proser2, Prpf38b, Prpf40b, Prr13, Prr5, Prrc1, Prrg4, Prss22, Prss23, Cap1, Prune1, Psapl1, Psd4, Psmc6, Psmd11, Psph, Ptbp3, Tep1,
Ptger4, Ptges2, Ptgr1, Ptgs2, Ptk2, Ptp4a1, Ptpn3, Ptrh1, Pxdc1, Pmp22, Pycr1, Qsox1, Qtman, R3hdm2, R3hdm4, R3hdml, Rab10, Rab11a, Rab11fip1, Rab15, Rab21, Rab22a, Rab27b, Rab31, Rab34,
Rab3d, Rab5c, Rab6a, Rabep1, Rabepk, Rabggta, Rabggtb, Rai14, Rala, Ralgapa2, Ralgapb, Ralgds, Ralgps2, Rap1gds1, Rap2b, Rapgef4, Rarg, Rasa2, Rasa3, Rasgef1b, Rassf6, Rb1, Rbfox2, Rbm47, Rbms1,
Rbms2, Rbms3, Rcan3, Rell1, Rem2, Renbp, Rexo2, Rgl3, Rgs22, Rhbdf2, Rhoa, Rhob, Rhobtb1, Rhoc, Rhod, Rhou, Rhpn2, Rigi, Riok3, Rlim, Rmc1, Rnf141, Rnf157, Rnf19b, Rnf41,
Rngtt, Rnh1, Rpl7, Rps27a, Rps6ka3, Rragd, Rras, Rras2, Rsad2, Rtkn, Rtn3, Rtn4, Rusc2, S100a14, S100b, Sack1e, Samd5, Samd8, Sars1, Sbf2, Sbno2, Scamp1, Scaper, Scarb2, Sccpdh,
Scn1b, Scpep1, Sdc1, Sdcbp2, Sec24a, Sec61a2, Selenoo, Sema3c, Sema4b, Sema4d, Sema5a, Sema6c, Sema7a, Septin2, Septin5, Septin8, Serac1, Serinc2, Serpinb5, Serpine1, Sertad2, Sertad3, Setd3, Setd7, Sez6l,
Sgms2, Sh3bgrl2, Sh3bp4, Sh3glb1, Sh3pxd2a, Sh3rf1, Sh3yl1, Shb, Shisa5, Shkbp1, Sik3, Sin3b, Sirt2, Sirt7, Slc12a4, Slc16a5, Slc17a5, Slc17a8, Slc17a9, Slc1a4, Slc20a1, Slc20a2, Slc22a4, Slc25a1, Slc25a22,
Slc25a25, Slc25a33, Slc25a37, Slc25a39, Slc26a1, Slc27a1, Slc2a1, Slc35d1, Slc35d2, Slc35e4, Slc35f5, Slc35f6, Slc35g2, Slc37a1, Slc3a2, Slc44a1, Slc44a2, Slc44a3, Slc44a4, Slc45a3, Slc48a1, Slc4a4, Slc4a7, Slc60a1, Slc67a2,
Slc68a1, Slc6a8, Slc6a9, Slc7a11, Slc7a3, Slc9a2, Slc9d1, Slco2a1, Slurp1, Smco1, Smcr8, Smg1, Smim14, Smim40, Smox, Smurf1, Smyd3, Snap29, Snrnp48, Snrpn, Snta1, Sntb2, Snx10, Snx17, Snx3,
Snx9, Socs3, Sorbs1, Sowahb, Sowahc, Sox13, Sox9, Spata20, Sphk1, Spib, Spint1, Spire2, Spns2, Sppl2a, Spry1, Sptlc2, Sqor, Sqstm1, Sra1, Srgap1, Srgap2, Sri, Srp72, Srxn1, Ssh1,
St3gal1, St6galnac4, Stam, Stambpl1, Stard6, Stat2, Stbd1, Stc1, Steap1, Steap3, Stk17b, Stk38l, Stk39, Stom, Strbp, Stx11, Stx16, Stx4a, Stx7, Stxbp1, Stxbp6, Suclg2, Surf1, Sync, Syne3,
Synj2, Sys1, Syt16, Syt17, Syt7, Syt8, Sytl1, Sytl2, Tacc2, Taf1d, Tafa1, Tagln2, Taldo1, Tamalin, Tanc1, Taok1, Tatdn1, Tbc1d16, Tbc1d9b, Tbca, Tbrg1, Tc2n, Me1, Tcim, Tctn1,
Tdrd7, Tead1, Tead4, Tekt5, Polk, Tent4b, Tent5b, Tfcp2l1, Tgfa, Tgfb1, Tgfbr2, Tgif1, Thnsl1, Thra, Thsd4, Tial1, Ticam1, Tinagl1, Tincr, Tiparp, Tm2d1, Tm7sf3, Tmc7, Tmc8, Tmem106a,
Tmem11, Tmem123, Tmem134, Tmem139, Tmem150b, Tmem151a, Tmem171, Tmem181a, Tmem184b, Tmem203, Tmem238l, Tmem245, Tmem43, Tmem45b, Tmem60, Tmem63b, Tmem9, Tmem9b, Tmsb4x, Tnfaip2, Tnfaip3, Tnfaip8, Tnfrsf10b, Tnfrsf12a, Tnfrsf1a,
Tnfrsf21, Tnks, Tnpo2, Tor3a, Tpd52, Tph1, Tpm1, Tpm2, Tpm4, Tpra1, Tprn, Tradd, Trappc9, Trex2, Trib1, Trim15, Trim26, Trim29, Trim40, Trip10, Trip12, Trit1, Trp53i13, Trpc1, Trpm2,
Trpm5, Trpt1, Trpv3, Tsc22d1, Tsc22d2, Tsc22d4, Tsg101, Tspan2, Tspan6, Tspo, Ttc39a, Ttc39b, Ttc7b, Ttll1, Ttll10, Tuba8, Tubb2a, Tubb4a, Tut7, Txnrd1, Uba2, Uba3, Ubap1, Ubash3b, Ube2d3,
Ube2h, Ube2w, Ubr5, Ubtd1, Uckl1, Uevld, Ugcg, Ugp2, Uhmk1, Uhrf2, Ulk3, Unc5b, Unc93b1, Usf3, Usp14, Usp3, Usp32, Usp45, Usp46, Usp9x, Uts2, Vapa, Vdac2, Vegfa, Vill,
Vldlr, Vma12, Vps11, Vps13d, Vps26c, Vps29, Vps37b, Vti1a, Wasl, Wbp2, Wdr1, Wdr26, Wipf2, Wipf3, Wipi1, Wiz, Wnk1, Wnk2, Wnt4, Wnt7a, Wwox, Wwp2, Wwtr1, Xk, Xkr9,
Xpr1, Xylt2, Yaf2, Yars1, Ypel3, Ywhaz, Zbtb18, Zbtb32, Zbtb4, Zbtb7b, Zc3h11a, Zc3h3, Zc3h6, Zcchc10, Zcchc7, Zdhhc18, Zdhhc20, Zdhhc21, Zfand3, Zfand5, Zfp143, Zfp217, Zfp335, Zfp366, Zfp36l1,
Zfp467, Zfp513, Zfp516, Zfr2, Zfyve16, Zmat3, ZNG1A, Znrf2, Zyg11b, Zyx

Down-regulated or lower (1467):
Aadac Aamdc Aars2 Aass Aatf Abat Abcb8 Abcc6 Abcf1 Abcg8 Abhd14a Abhd8 Abi3 Abraxas1 Acaa1a Acad11 Acad8 Acap3 Acer1 Acer2 Acin1 Acp2 Acp5 Acsm5 Adamts15
Adamtsl4 Adat1 Adgrg1 ADH1C Adh4 Adh7 Adm2 Adra2a Adsl Afg2a Agpat5 Ahcy Aimp2 Airim Ak2 Akt1s1 Aldh1b1 Aldob Alg10 Alg13 Alg8 Alms1 Alyref Amigo1 Amigo3
Ampd2 Anapc13 Anapc15 Anapc16 Anapc5 Anapc7 Angel2 Angptl8 Ankle1 Ankrd13b Ankrd40cl Ankrd49 Ankrd52 Ankrd54 Anks3 Ankzf1 Ano6 Aopep Ap3d1 Ap3s2 Ap4s1 Apex1 Hap1 Apex2 Apip Apoa1
Apoc3 Aqp1 Arfgap2 Arg2 Arglu1 Arhgap31 Arhgap44 Armc5 Armc6 Armc9 Armh3 As3mt Asb13 Asb6 Asf1b Ash2l Asxl1 Atad2 Atcay Atf5 Atg101 Atg13 Atg16l2 Atg2a Atoh8
Atp13a1 Atp1a1 Atp4a Atp6v0e2 Atp9b Atpaf2 Atpsckmt Atraid Rad54l Aunip Aurka Aven Axin2 B3galt6 B4galnt1 B4galnt4 B9d1 Bad Barx2 Baz1b Bbox1 Bcas3 Bche Bckdha Bcl2l15
Bcl7b Bclaf1 Bco1 Bco2 Bend3 Bfar Birc5 Bmp3 Bop1 Bora Borcs8 Brca1 Brca2 Brd9 Brip1 Brms1 Btbd19 Btd Btk Btnl2 Bud31 C1rl Cactin Cad Caln1
Calr Camkk2 Cand2 Card11 Cars2 Casc3 Caskin1 Cbx5 Cbx7 Cby1 Ccar1 Ccdc117 Ccdc134 Ccdc137 Ccdc138 Ccdc148 Ccdc167 Ccdc85c Ccdc86 Ccdc92 Ccl25 Ccl28 Ccna2 Ccne1 Ccnf
Ccnyl1 Cd14 Cd1d1 Cd302 Cd320 Cd38 Cd83 Cdadc1 Cdc20 Cdc23 Cdc25a Cdc25c Cdc45 Cdc6 Cdca2 Cdca3 Cdca5 Cdca7 Cdca7l Cdca8 Cdh16 Cdh4 Cdk4 Cdkn3 Cdo1
Cdpf1 Cdt1 Cdx2 Cebpz Celf2 Cenatac Cenpa Cenph Cenpi Cenpk Cenpl Cenpm Cenpn Cenpp Cenps Cenpu Cep128 Cep63 Cers4 Cfap210 Cfap97 Cfb Cfp Cgref1 Chaf1a
Chaf1b Chchd7 Cherp Chmp6 Chpf Chpt1 Chrac1 Chrna2 Chst13 Chst4 Chtf18 Ciapin1 Cideb Cirsr Cited2 Ckap2l Clcn4 Clspn Clu Cluh Cmc2 Cmss1 Cmtm7 Cnih2 Cnnm1
Cnnm2 Cnnm3 Cnot10 Cnot11 Cnot3 Cnpy2 Coa7 Coch Cog8 Col4a3 Colec12 Commd7 Commd9 Coq7 Coq8a Cox20 Cpa2 Crcp Creb3 Creld2 Crtc1 Csf2 Csrp2 Cstf2t Ctdsp1
Ctnnbl1 Ctr9 Cul7 Cwf19l1 Cx3cl1 Cyb561d2 Cyb5b Cyb5d1 Cyb5r1 Cyb5rl Cybc1 Cyp2s1 Cyp2u1 CYP4F22 Cyp4v3 Cyren Dad1 Daglb Dand5 Dbnl Dcaf11 Dcaf8 Dclk3 Dctd Dcun1d2
Ddhd2 Ddi2 Ddx18 Ddx21 Ddx23 Ddx39b Ddx51 Def6 Def8 Degs1 Dek Dennd1a Dennd2b Denr Depdc1b Derl3 Dgat1 Dgcr8 Dhcr24 Dhcr7 Cit Dhfr Dhrs13 Dhrs3 Dhx33
Dhx37 Dhx9 Diablo Dido1 Dio1 Dipk1c Dis3 Disp1 Dmac2 Dmbt1 Dmpk Dmwd Dnaaf8 Dnah2 Dnajb11 Dnajb13 Dnajc11 Dnajc3 Dnajc7 Dnajc9 Dnase1 Dnase1l2 Dnlz Dnmt1 Dnph1
Dok2 Dpagt1 Dpep1 Dph1 Dph2 Dpm2 Dpy19l1 Dqx1 Drc4 Dscc1 Dtl Dtwd2 Dtx4 Dtymk Duox1 Dus1l Dusp12 Dut Dxo Dynll2 E2f1 E2f2 E2f7 Ebp Edc4
Edn2 Eef1akmt1 Eftud2 Egfl8 Egln2 Ehd2 Ehf Eif1b Eif2ak1 Eif2b1 Eif2b4 Eif3b Eif4ebp2 Elk4 Elof1 Elp3 Elp6 Emc3 Emc8 Eme1 Eme2 Emp3 Endog Endov Engase
Enpp7 Ensa Entpd6 Eny2 Epb41 Epc1 Erc1 Ercc2 Ercc6l Erh Erich4 Erln Espl1 Etaa1 Etfbkmt Exo1 Exoc2 Exosc10 Exosc2 Exosc5 Exosc8 Extl3 F10 Faah Faap24
Fabp1 Fabp2 Fadd Fads2 Fam107a Fam114a2 Fam133b Fam13b Fam174c Fam187b Fam193b Fam20a Fam234a Fam234b Fam81a Fam98a Fam98b Fanca Fancc Fancd2 Fanci Fancm Far2 Fasn Fastkd2
Fbl Fbln1 Fbp1 Fbxl15 Fbxl22 Fbxo10 Fbxo21 Fbxo5 Fbxo9 Fen1 Ffar2 Fiz1 Fkrp Fmo4 Fmo5 Fnta Foxm1 Frat1 Fsaf1 Fscn3 Fsd1 Ftsj3 Fus Fzd6 G3bp1
G6pc1 Gabpb2 Galnt10 Galnt6 Ganab Gar1 Gba2 Gcfc2 Gcsh Gde1 Gdf9 Gemin6 Gen1 Ggact Ggcx Gimd1 Gins1 Gins3 Gins4 Gle1 Gls Glt8d2 Gltpd2 Glyctk Gnat2
Gnb1l Gnb4 Golga1 Golt1a Gorasp1 Gpam Gpat4 Gpatch4 Gpc2 Gphr Gpn1 Gpr151 Gpr155 Gpr55 Gprin1 Gps2 Grb7 Gria2 Grin2d Grwd1 Gtf2h3 Gtf2i Gtf2ird2 Gtf3c5 Gtf3c6
Gtpbp8 H2ac25 H2ac4 H2ax H2az2 H3-3B H3c1 H6pd Hadh Hat1 Haus1 Haus4 Hdac11 Hdhd3 Heatr3 Heg1 Hemk2 Hexim1 Hgh1 Hif1an Hif3a Hira Hirip3 Hjurp Hmgb1
Hmgb2 Hmgb3 Hmgcs2 Hmgn1 Hmgn2 Hnrnpa1 Hnrnpdl Hnrnpm Hnrnpu Hr Hras Hrob Hsd17b11 Hsp90b1 Hsph1 Hyou1 Iba57 Icam1 Id1 Ift140 Ift27 Ift46 Ift74 Iftap Igf2bp1
Il18rap Il20rb Il22ra1 Il23a Il6st Ildr2 Ilf2 Immp1l Imp4 Impact Impdh2 Incenp Ing4 Ing5 Inka2 Ints3 Ints7 Ints9 Ip6k1 Iqce Iqgap3 Irak1bp1 Irf1 Irf2bp1 Isx
Isy1 Itfg2 Itpa Itpripl1 Iyd Jmjd8 Jmy Jrk Kat2a Kbtbd8 Kcnc3 Kcne3 Rbp2 Kdm8 Keap1 Khk Kif11 Kif12 Kif15 Kif22 Kif2c KIF4A Klf1 Klhdc4 Klhdc7a
Klhl24 Klhl41 Knop1 Krt14 Kti12 Kyat3 Kynu L3mbtl2 Lage3 Lamc1 Larp7 Las1l Lbx2 Lcmt2 Lcn2 Lct Ldah Ldb3 Leap2 Lhpp Lig1 Lipt2 Lman2 Lmcd1 Lmnb1
Lmnb2 Loricrin Lrat Lrp2 Lrr1 Lrrc14 Lrrc19 Lrrc45 Lsg1 Lsm2 Lsm3 Lsm6 Lsmem2 Ltb4r2 Luc7l3 Ly6g5b Lypd8 Lzts3 Macrod2 Mad1l1 Maf1 Magohb Man1b1 Manf Map2k5
Map2k6 Map6 Mapk14 Marcksl1 Mars2 Mastl Mat2a Matcap2 Maz Mbd3 Mblac1 Mbnl1 Mcat Mcl1 Mcm10 Mcm2 Mcm3 Mcm4 Mcm5 Mcm6 Mcm7 Meaf6 Med16 Med22 Med29
Mep1a Mepce Mertk Mettl1 Mettl13 Mettl14 Mettl17 Mettl18 Mettl3 Mfsd6l Mgat4c Mif4gd Miga2 Mindy4 Mki67 Mkks Mlec Mlh1 Mlh3 Mllt1 Mlst8 Mlxip Mlxipl Mmab Atr Mme
Mnmip1 Mns1 Mnt Mob2 Mob3c Mogs MORC2 Mpdu1 Mphosph10 Mpp4 Mrm2 Mrm3 Mrpl11 Mrpl18 Mrpl20 Mrpl34 Mrpl36 Mrpl42 Mrpl48 Mrpl49 Mrpl9 Mrps11 Mrps12 Mrps26 Ms4a10
Ms4a12 Msantd7 Msh2 Msh3 Msto1 Mtarc2 Mtfp1 Mtfr2 Mthfd1 Mtr Mttp Mvd Mxd3 Mxd4 Myb Mybl2 Myd88 Mylk3 Myo1a Myo1h Nagpa Nags Nanos1 Nap1l4 Napb
Narf Nasp Nat10 Natd1 Ncapd2 Ncapg Ncbp2 Ncdn Ncln Ncoa5 Ndc1 Ndc80 Ndor1 Ndufaf2 Nek8 Neto2 Neu3 Neurl3 Nfrkb Nfyc Nhej1 Nifk Nipal2 Nkiras2 Nkrf
Nktr Nle1 Nme3 Nme6 Nme9 Nmral1 Noa1 Noc3l Noc4l Nol12 Nol6 Nol8 Nol9 Nolc1 Nop2 Nop56 Nop58 Nopchap1 Nos2 Nosip Nox1 Nr0b2 Nr1h3 Nr1i3 Nr2c2ap
Nr5a2 Nrbp1 Nrde2 Nrg4 Nsl1 Nt5c2 Nt5m Nubp1 Nubp2 Nucleolin Nudcd3 Nudt1 Nudt15 Nudt19 Numa1 Numb Nup35 Nup85 Nxf1 Ociad2 Ogt Oip5 Olfm4 Omp Id3
Or1r1 Or4p4 Orc6 Os9 Osgepl1 Ost4 Otc Otop3 Otulin P2ry2 P2ry6 Pa2g4 Paf1 Palmd Pank1 Panx1 Papln Papss2 Parp1 Parp12 Parp14 Patz1 Pbk Pck1 Pclaf
Pcnt Pcp4l1 Pctp Pdap1 Pdcd11 Pdcd4 Pde8b Pdia5 Pdk2 Pdrg1 Pdzk1 Pelp1 Pemt Penk Pex26 Pgap3 Ggt1 Pgm2l1 Pgrmc2 Phaf1 Phb1 Phf5a Pigb Pigo Pigr
Pigu Pih1d1 Pik3r1 Pik3r3 Pimreg Pin1 Pinx1 Pip5k1c Pithd1 Pitpnm2 Piwil2 Pkdcc Plek Plekha6 Plxnb1 Pm20d1 Pmm2 Pnpo Pofut1 Pola2 Pold3 Pole Pole2 Pole3 Polg
Polg2 Poll Polq Polr1a Rpa2 Polr1b Polr1e Polr1g Polr2a Polr2d Polr2j Polr2l Polr3b Polr3f Polrmt Pomt1 Pomt2 Pop5 Pou2af2 Pou4f1 Ppat Ppcdc Ppcs Ppef1 Ppih Ppil1
Ppil3 Ppm1d Ppp1r10 Ppp1r1b Pradc1 Prdx4 Prim1 Prkab1 Prkag1 Prkg2 Prkn Prlr Prmt1 Prmt3 Prmt5 Prmt6 Proz Prpf19 Prpf31 Prpf39 Prpf4b Prpsap1 Prr3 Prrt3 Psen2
Psmc3ip Ptcd1 Ptcd3 Ptpa Ptpn18 Ptrhd1 Pusl1 Pwp2 Pxmp2 Pycr3 R3hcc1 Rab17 Rab19 Rab23 Rab3il1 Rabep2 RABL2B Racgap1 Rad51ap1 Raly Ranbp1 Ranbp3 Rangrf Rapgef1 Rasl11a
Rassf1 Raver1 Rb1cc1 Rbks Rbm10 Rbm12 Rbm14 Rbm19 Rbm45 Rcc1l Rdh13 Rec8 Recql Recql5 Reep1 Retsat Rexo2 Rfc2 Rfc3 Rfc4 Rfc5 Rfwd3 Rfx2 Rhno1 Riok1
Rmp64 Rnaseh2b Rnf135 Rnf144b Rnf145 Rnf166 Rnf168 Rnf185 Rnf220 Rnf26 Rnf8 Rogdi Rom1 Rpa1 Rpain Rpap1 Rpn1 Rpp25 Rps19bp1 Rps6kc1 Rrm2 Rrp12 Rrp15 Rrp7a Rsad1
Rsl24d1 Rtf2 Rwdd2b Rxrb S100a3 Sac3d1 Safb2 Samhd1 Sap30 Sapcd2 Sardh Sars2 Sart3 Saxo2 Sbk1 Scap Cd36 Scfd2 Scin Sco2 Scrn2 Scrn3 Sec14l2 Sec16b Sec61a1
Sec63 Selenon Sema4a Sema6d Septin1 Setd4 Setmar Sf3a2 Sf3a3 Sf3b3 Sfpq Sfta2 Sftpd Sfxn2 Sgf29 Sgpp1 Sgsh Sh2b1 Sh3bp5l Shfl Shisa9 Shmt1 SI Sigirr Six5
Ska1 Skp2 Slc11a2 Slc12a9 Slc13a1 Slc15a1 Slc16a13 Slc17a4 Slc18b1 Rfc1 Slc25a15 Slc25a19 Slc25a26 Slc25a38 Slc25a45 Slc26a2 Slc26a3 Slc26a6 Slc27a2 Slc27a4 Slc27a5 Slc28a1 Slc29a1 Slc29a2 Slc2a4
Slc2a5 Slc2a6 Slc2a7 Slc30a10 Slc35a4 Slc35b4 Slc35e3 Slc37a2 Slc37a4 Slc39a14 Slc39a3 Slc39a5 Slc41a2 Slc43a2 Slc4a2 Slc4a5 Slc51a Slc5a1 Slc5a11 Slc5a9 Slc66a2 Slc6a19 Slc6a20b Slc6a4 Slc7a2
Slc7a4 Slc7a8 Slc9a3 Slc9a8 SLCO1B3 Slco2b1 Slx9 Smarca2 Smarcad1 Smarcb1 Smarcc1 Smarce1 Smcp Smg5 Smg9 Smim11 Smim12 Smim20 Smim24 Smim31 Smlr1 Smo Smpd4 Smyd4 Smyd5
Snapc4 Snapc5 Snrpd1 Snu13 Snx11 Snx19 Socs2 Sorbs2 Xdh Sox6 Spc24 Spcs2 Spink1 Sppl2b Srm Srrt Srsf1 Srsf2 Srsf3 Srsf6 Ss18l2 Ssc4d Stk11ip Stmn1 Stx5a
Sulf1 Sun2 Sun3 Supt4a Supt5 Surf6 Svip Swsap1 Syce3 Sycn Synpo2l Syt12 Syt14 Syvn1 Tab1 Tacr1 Taf12 Tafa3 Tamm41 Taok2 Tarbp2 Tardbp Tbccd1 Tbl2 Tbrg4
Tcf19 Tcof1 Tcp11l1 Tcp11l2 Tctn2 Tdp1 Tedc1 Tektip1 Telo2 Tex264 Tfap4 Tgfbi Tgm1 Thap2 Thg1l Thoc1 Thoc3 Thrap3 Thsd7b Thtpa Thumpd1 Tiam1 Ticrr Timeless Timm22
Timm29 Timm8a1 Timm9 Tkfc Tlcd1 Tlr3 Tm2d3 Tmed1 Tmem109 Tmem132a Tmem138 Tmem140 Tmem17 Tmem18 Tmem184a Tmem186 Tmem190 Tmem214 Tmem229b Tmem234 Tmem238 Tmem260 Tmem266 Tmem267 Tmem38a
Tmem39b Tmem42 Tmem62 Tmem69 Tmem74b Tmem86a Tmem86b Tmem88 Tmppe Tmx1 Tmx2 Tnf Tnfsf10 Tnfsf15 Tnnt1 Toe1 Tomm5 Tonsl Top3a Tor1aip1 Tor1b Tpbgl Tpcn2 Tpgs2 Tprkb
Tra2b Traf2 Trafd1 Traip Treh Trex1 Trim28 Trim38 Trim65 Trim67 Trim72 Trmo Trmt2a Trmt6 Trmt61a Trp53 Trp53rkb Trpm6 Trub2 Tsen15 Tshz1 Tspan33 Tspan4 Tsr1 Tsr2
Tssc4 Ttk Ttc1 Ttc27 Ttyh2 Ttyh3 Tuba1a Tubgcp2 Tufm Tug1 Tut1 Twf2 Twnk Txlna Txn2 Txndc11 Txnip Txnl4b Tyms Tyro3 Tysnd1 Tyw2 U2af1 U2af2 Ubac1
Ubap2 Ube3d Ubfd1 Ublcp1 Ubp1 Ubtf Ubxn2b Ubxn8 Uck1 Uhrf1 Ulk1 Umps Unc5cl Ung Upf2 Upf3a Upf3b Upk1b Upk3b Upp1 Uqcc3 Urb1 Urm1 Uros Usp20
Usp30 Usp36 Usp40 Usp48 Usp49 Usp50 Usp54 Vash2 Vasn Vdr Vhl Vipr1 Vkorc1 Vma22 Vps33a Vps37c Vrk1 Vsig10 Vstm2l Vwce Wdpcp Wdr12 Wdr4 Wdr43 Wdr45
Wdr46 Wdr6 Wdr62 Wdr74 Wdr77 Wdr81 Wdr83 Whr1 Wnt2b Wrap53 Wsb1 Xkr5 XNDC1N Rad51 Xrcc3 Xrcc5 Xtbd1 Yars2 Ybey Yju2 Ypel1 Ypel2 Zbtb40 Zbtb42 Zbtb44
Zbtb45 Zbtb8os Zc3h12a Zc3h4 Zc3h8 Zcchc17 Zdhhc7 Zfp212 Zfp219 Zfp326 Zfp428 Zfp553 Zfp629 Zfp637 Zfp638 Zfp668 Zfp672 Zfp697 Zfp784 Zfta Zfyve27 Zfyve28 Zfyve9 Zhx1 Zmym1
ZNF213 ZNF282 ZNF324 ZNF362 ZNF446 ZNF644 ZNF646 ZNF777 ZNF782 ZNF791 Znrd2 Zscan2 Zscan25 Zswim8
